# DPM1

Organism: Homo sapiens
Source: CM4AI KOLF21J CRISPRi Gene Perturbation Atlas, Harmonizome

Up-regulated genes (205):
ABCA10, ABCA9, ABCB5, ACKR5, ACP1, AJM1, ALPK2, ANKRD61, ANKRD62, APOBEC3H, APOL6, ARHGAP20, ARL14EPL, ASCL2, ATOH1, BACH2, BNIP5, BSX, BTBD19, BTC, C10orf67, C20orf204, C2CD4B, C5orf46, CBLIF,
CBX8, CBY2, CCDC38, CCDC39, CCL25, CDH22, CDK1, CGA, CIB4, CKS1B, CLDN5, CMA1, CNR2, COMTD1, CPB1, CSF1R, CSTA, CTF1, CUX2, DDIT3, DHX15, DHX57, DNAH14, DSEL, DUSP26,
DVL3, ECM1, EMC3, F2RL3, FAM167B, FAM20B, FAU, FITM1, FLACC1, FTCDNL1, GABRA1, GABRR1, GARS1, GHR, GJD2, GPR62, GSTM5, H2BC12, HGD, HMCN1, HMG20A, HSPA5, IARS1, IFI27L2, IFITM3,
IGIP, IRGM, IST1, ITGB7, ITPRID1, JAK3, KCNT2, KLF1, KLHL31, KLHL6, LAMB3, LEKR1, LOC124903317, LRAT, LRCOL1, LURAP1L, MAB21L2, MAP1LC3C, MAT2B, MEP1A, METTL26, MGAM, MRC1, MRPL51, MYH13,
MYO1A, N4BP2L2, NCOA7, NCR3LG1, NFE2, NOD2, NPIPA7, NR4A3, NRN1, NT5C1B, NWD2, NXPH4, OR14A2, OR2A25, OSR2, P2RY6, PDCD1LG2, PDIA3, PDIA4, PFDN5, PHGDH, PLIN1, PRICKLE4, PROB1, PRPH2,
PRRC1, PRSS36, PSAT1, PSMD12, PSTPIP1, PTCD2, PTCRA, RAB24, RBFOX1, REN, RIIAD1, RNASEL, RPA4, RPL12, RPL18A, RPL34, RPL36A, RPL4, RPL41, RPL6, RPLP1, RPS11, RPS15, RPS16, RPS18,
RPS3, RSPH10B2, SAP25, SCN10A, SCRT1, SEC63, SETX, SFRP4, SHC1, SIRT1, SIX3, SLC10A6, SLC13A5, SLC22A24, SLC26A1, SLC35G5, SLC38A1, SLC5A11, SLC6A17, SLC6A2, SLC7A11, SLCO4A1, SLN, SOX30, SPAG6,
SPATA22, SPG21, SPMAP2L, STEAP4, TCEA1, TCERG1L, TECRL, TMEM260, TMOD4, TNFSF13, TNFSF4, TNFSF9, TRHR, TRIM74, TSLP, TTLL1, TUBGCP5, TVP23A, TXNDC8, TYR, UBA52, VAX2, WDR83OS, XBP1, YY1,
ZACN, ZNF285, ZNF562, ZNF800, ZNF99
